CPD003 MCF7 24H-atorvastatin-10.0
Homo sapiens, Enrichr library LINCS L1000 Chem Pert

Set type: genes differentially expressed after treatment with a drug or compound
Resource: https://clue.io/

Up-regulated or higher (43):
- MIIP (migration and invasion inhibitory protein)
- ELAVL1 (ELAV like RNA binding protein 1)
- APOC1 (apolipoprotein C1)
- TMT1A (thiol methyltransferase 1A)
- ANKRD26 (ankyrin repeat domain 26)
- FRZB (frizzled related protein)
- CARMIL1 (capping protein regulator and myosin 1 linker 1)
- TAF1A (TATA-box binding protein associated factor, RNA polymerase I subunit A)
- DYRK2 (dual specificity tyrosine phosphorylation regulated kinase 2)
- IDUA (alpha-L-iduronidase)
- DBP (D-box binding PAR bZIP transcription factor)
- AAK1 (AP2 associated kinase 1)
- WIPF2 (WAS/WASL interacting protein family member 2)
- NCR1 (natural cytotoxicity triggering receptor 1)
- FEZ2 (fasciculation and elongation protein zeta 2)
- PNP (purine nucleoside phosphorylase)
- KDM4A (lysine demethylase 4A)
- ANGPT2 (angiopoietin 2)
- RAD50 (RAD50 double strand break repair protein)
- DCAF11 (DDB1 and CUL4 associated factor 11)
- SLC26A1 (solute carrier family 26 member 1)
- TM4SF1 (transmembrane 4 L six family member 1)
- LAMB4 (laminin subunit beta 4)
- EI24 (EI24 autophagy associated transmembrane protein)
- NBR1 (NBR1 autophagy cargo receptor)
- TRIM13 (tripartite motif containing 13)
- AREG (amphiregulin)
- ADH5 (alcohol dehydrogenase 5 (class III), chi polypeptide)
- NCR3 (natural cytotoxicity triggering receptor 3)
- DSG2 (desmoglein 2)
- OPRM1 (opioid receptor mu 1)
- AK2 (adenylate kinase 2)
- MTMR7 (myotubularin related protein 7)
- MEIS3P1 (Meis homeobox 3 pseudogene 1)
- APOA1 (apolipoprotein A1)
- BCL7C (BAF chromatin remodeling complex subunit BCL7C)
- FBXO11 (F-box protein 11)
- GINS2 (GINS complex subunit 2)
- PTPRC (protein tyrosine phosphatase receptor type C)
- ATP2B1 (ATPase plasma membrane Ca2+ transporting 1)
- INTS9 (integrator complex subunit 9)
- MAP2K2 (mitogen-activated protein kinase kinase 2)
- RREB1 (ras responsive element binding protein 1)

Down-regulated or lower (16):
ATP5MJ, TMEM267, FKBP1A, GPX7, HADHB, ITGA2B, KCNS3, PRKG1, AGO2, EIF4A1, SERPINA6, CYP3A43, CTNNA1, GTF2H2B, CACNA1I, CEP290
